# CPC006 MCF7 6H-pj 34 hydrochloride-10.0

Organism: Homo sapiens
Source: Enrichr library LINCS L1000 Chem Pert
Set type: genes differentially expressed after treatment with a drug or compound
Resource: https://clue.io/

Up-regulated or higher (29):
- ARHGEF4 (Rho guanine nucleotide exchange factor 4)
- BAHCC1 (BAH domain and coiled-coil containing 1)
- PIP (prolactin induced protein)
- CCND2 (cyclin D2)
- EI24 (EI24 autophagy associated transmembrane protein)
- RENBP (renin binding protein)
- IDUA (alpha-L-iduronidase)
- MLEC (malectin)
- IGHMBP2 (immunoglobulin mu DNA binding protein 2)
- COMMD8 (COMM domain containing 8)
- TRPM3 (transient receptor potential cation channel subfamily M member 3)
- CLCNKB (chloride voltage-gated channel Kb)
- PPP2R5D (protein phosphatase 2 regulatory subunit B'delta)
- PRDM16 (PR/SET domain 16)
- GYPA (glycophorin A (MNS blood group))
- NPAT (nuclear protein, coactivator of histone transcription)
- GOLT1B (golgi transport 1B)
- CTTN (cortactin)
- PRR16 (proline rich 16)
- ITPR1 (inositol 1,4,5-trisphosphate receptor type 1)
- MOG (myelin oligodendrocyte glycoprotein)
- EPHX2 (epoxide hydrolase 2)
- RAB11FIP2 (RAB11 family interacting protein 2)
- NPRL3 (NPR3 like, GATOR1 complex subunit)
- NFKBIB (NFKB inhibitor beta)
- FOXC2 (forkhead box C2)
- PRPF18 (pre-mRNA processing factor 18)
- FSD1 (fibronectin type III and SPRY domain containing 1)
- ADAM17 (ADAM metallopeptidase domain 17)

Down-regulated or lower (21):
CRK, ALDH9A1, APEH, GRAMD1C, C9, BABAM2, APRT, ZNF862, TMEM267, BEX4, GABRA4, ACO2, ELOC, RPL39L, COPB2, TNFRSF21, SLC35F6, ANGEL2, GORASP2, H3C11, NOSIP
